FJX1
Homo sapiens, CM4AI KOLF21J CRISPRi Gene Perturbation Atlas, Harmonizome

Up-regulated genes (211):
ABCC12, ACOT4, ACOT8, ADGRG1, ADRB3, AHSG, ALB, APOA2, AQP7B, ARHGEF40, ARSK, ASB17, ATOH7, ATP2A2, BAALC, BHLHE22, BMP3, BYSL, C11orf91, C1QTNF2, C5AR2, C7orf33, C8orf48, C9orf50, CBY2,
CCL27, CCNI2, CCR6, CD300E, CD68, CHCHD5, CKAP2, CLDN22, CLEC18C, CLEC9A, CLPTM1, CRISPLD2, CROCC2, CRYGA, CSNK2A2IP, CTAGE4, CTXND1, CXorf58, CYP27B1, CYP4A22, DCN, DEFB135, DIRAS2, DNAAF2, DNAH12,
DRC4, DUOXA1, DUSP26, DYNLRB2, EFCAB12, EGR3, EMC2, ENTHD1, ERCC5, ERMN, FABP9, FAM20A, FAM228A, FATE1, FGF18, FOXC2, FOXD4L5, GCSAM, GFAP, GFI1, GPANK1, GPR20, GPR61, GPR84, GRAPL,
GRK1, GTF2B, GUCA1C, H2AP, H3C14, H4C11, H4C14, HM13, HPS3, IL22RA2, IL40, ILF2, INTS2, IRF5, KCNJ16, KHDC3L, KIF18B, KLHDC7A, KRTAP5-7, LARS2, LCN1, LCN10, LDLRAD1, LGR5, LIMS4,
LRRC56, LY6K, MAD2L2, MBOAT4, MIP, MNX1, MOCS3, MS4A5, MSANTD5, MSN, MUSTN1, NANOGNB, NANOS3, NEUROD4, NOG, NUTM2B, NXPE4, OAS1, OIT3, OPALIN, OPTN, OR14A2, OR56A4, P2RX2, P2RX6,
P3H1, PAGE4, PALMD, PATE2, PAX3, PCDHB6, PCDHGB1, PDIA2, PGC, PHC2, PIP, PIP4P1, PLIN4, PLSCR1, PMCH, POP4, PPEF2, PPIAL4H, PRDM2, PRG2, PRLHR, PROZ, PRSS27, PRSS55, PTGER2,
PTPN20, PTPN22, PYCARD, RAB17, RBAK, RD3, RFX6, RFX7, RPL13, RSPH10B, RSPO1, SAG, SCNN1G, SEC11A, SERINC4, SERPINB3, SH3TC2, SIGLEC1, SKOR1, SKP1, SLC22A24, SLC38A11, SLC4A1AP, SMCO1, SMIM43,
SMPD2, SNUPN, SPI1, SPINK4, SPP2, SPRR2A, SPRR2E, SPRY2, SRMS, SRP9, STX2, SYCP2, TAP2, TAS2R3, TCAP, TDRD7, TGM7, TMED4, TMEM207, TNFSF8, TNIP3, TOP3B, TPH1, TRIM8, TSR3,
TWIST1, UMODL1, VSX1, WNT11, WNT7A, YRDC, ZACN, ZNF136, ZNF32, ZNF562, ZNF648
